# C19orf73

Organism: Homo sapiens
Source: CM4AI KOLF21J CRISPRi Gene Perturbation Atlas, Harmonizome

Up-regulated genes (231):
SSMEM1 PROX2 ALDOB CIMIP2B HMX3 LRRC26 ADGRG4 SDF2L1 SPAG6 RHEX PRODH KATNB1 GOLGA8K CRIPT DENND4A IRAG2 CCDC178 IL37 S100B SERTM2 B4GALT4 SLC25A45 SKOR1 SCML2 TRIM50
GAGE13 C1orf162 NACA2 C3orf80 DNAH12 CLEC19A C15orf62 SCRT1 CCL5 CX3CL1 RHAG TXNDC8 DERL1 RIC3 TNFRSF17 CA9 SNRK PADI1 TEX11 COMMD4 NDUFA10 LPCAT1 DHH MICOS10-NBL1 ZACN
MCCD1 LKAAEAR1 ASPA RAB14 DENND10 PRDM9 GTF2A1 SLF2 SNRNP48 OR6B1 SERF1A PIP C1orf105 PLA2G4E TAL2 NPIPA8 SMARCC1 PRB4 SMIM11 POPDC1 ALYREF NOTUM UGT2B17 ADRB1 KIAA1755
POLR1H CD3E CFAP74 GJB3 LY6L HSF4 C22orf31 MPP4 PCDHGA2 TLR7 SEPTIN12 PHOSPHO1 TAOK2 PPFIA1 PCDHGA12 ZNF607 SLC35D3 SOWAHC PLIN5 VTCN1 ABCA4 SIGLEC11 SLC6A4 ABCA8 KYNU
DNAJB13 TMEM215 MYBPC3 PDYN FBXO39 IFNE NUTM2G GLUD2 LORICRIN AMER3 MUC22 SNRPB2 RSPO1 MSX2 PHAF1 GPR62 MUC5B CD28 NPR3 TNNI2 GREP1 CD79A CLPS CES4A HCRT
LAIR1 GLYATL1B LYSMD2 TRAPPC12 OSBPL3 LBHD1 DRC5 PRSS54 GAGE10 PRM2 PLGLB2 BFSP2 FAM153A ITIH2 C8G CHAT PIMREG CXCL16 BHMT2 VRTN DUSP8 GPR85 WRAP53 TMEM17 LONP2
C11orf87 TRIM7 OR56A3 ANKS4B CHRNA10 AFG1L GC MARF1 BSX KLHL41 CCN4 WFDC13 HAL SPATA31H1 PPP2R5A CNIH2 PRG4 SLC30A2 SLITRK6 CFAP47 DPY19L4 TMEM72 SPTSSB GPX5 PAK1IP1
TARM1 CTXND2 PTTG2 TGM4 FAM209B VCX3A IL17REL C3AR1 NANOS3 PGM5 CCDC24 PARP3 SLC26A4 C2CD4B TRIM45 KLF1 HBA2 MST1 SAMD7 ESCO1 PDE7B GDA KLRK1 CARD9 C3orf85
SH2D7 KRT15 AKT2 MAGEA2 MRPL33 RASL10A OPRM1 OR7D2 PRSS57 DAPL1 PYHIN1 BARHL1 FTL SNX22 SHC4 HES7 CD22 KCNA7 IL22RA1 MTNR1B MPL OR2AG1 SOSTDC1 MAP1LC3C PLPP4
ERMN SLC49A3 TP63 TMDD1 PITX1 IL31RA
